# Caid Noncanonical Sgo1 Epigenomics GSE110309 1

Organism: Homo sapiens
Source: Enrichr library RNAseq Automatic GEO Signatures Human
Set type: genes differentially expressed between conditions of a GEO RNA-seq study

Up-regulated or higher (250):
AC243687.1, ADGRG6, AFG2A, AL354822.1, ANKRD1, ANLN, ANO4, APOBEC3B, ARHGAP11A, ARHGAP11B, ARL6IP1, ASPM, ATAD2, ATP8B3, AUNIP, AURKA, BARD1, BIRC5, BLM, BORA, BRI3BP, BUB1, BUB1B, BUB3, C5orf34,
CALHM3, CASZ1, CBR3, CBX1, CCDC152, CCNA2, CCNB1, CCNB2, CD274, CDA, CDC25A, CDC25C, CDC6, CDCA2, CDCA5, CDCA8, CDK1, CDK2, CDKN3, CELSR1, CENPA, CENPF, CENPI, CENPK, CENPL,
CENPN, CENPU, CENPW, CEP128, CEP55, CEP78, CEP85, CHAF1B, CHRNA5, CIP2A, CKAP2, CKAP2L, CKAP5, CKS1B, CKS2, CLSPN, CPAP, CRYZ, DBF4, DCLRE1B, DDIAS, DEPDC1, DEPDC1B, DHFR, DIAPH3,
DLGAP5, DNAJC9, DOK5, DSN1, DTL, E2F8, EBNA1BP2, ECT2, EDARADD, EFHB, EIF2S3B, EMC3-AS1, ENC1, ERCC6L, ERRFI1, ESCO2, EXO1, EZH2, FABP5P7, FANCD2, FANCI, FEN1, FIGNL1, FIRRM, GAS2L3,
GATA2, GINS1, GNG2, GRAMD1C, GSTCD, GSTT2B, GTSE1, H2AZ1, HAS2, HAUS6, HAUS8, HJURP, HMGB2, HMGB3, HMMR, IL17RE, INCENP, ITGA2, KIF11, KIF14, KIF15, KIF18B, KIF20A, KIF20B, KIF23,
KIF2C, KIF4A, KIFC1, KNL1, KNSTRN, KPNA2, KRT81, LDLRAD3, LIN9, LMNB1, LRP8, LRR1, LYAR, LYN, MAD2L1, MARCHF3, MARK1, MCF2L, MCM10, MCM8, MELK, MET, MGME1, MIS18A, MKI67,
MMS22L, MSH2, MTBP, MTFR2, MYBL1, MYRIP, MZT1, NASP, NCAPD3, NCAPG, NCAPG2, NCAPH, NDC1, NDC80, NEK2, NEMP1, NUF2, NUP205, NUSAP1, OIP5, ORC6, P2RX5, PABIR2, PARP2, PARPBP,
PBK, PCDH19, PDE4D, PFKFB3, PGM2, PLGRKT, PLK4, PMAIP1, POLA1, POLQ, PPP2R2B, PRC1, PRDM8, PRELID2, PRR11, PSMC3IP, PTMA, PTTG1, RACGAP1, RAD51, RAD51AP1, RASA1, RASA4DP, RBL1, RFC3,
RFC4, RFWD3, RPH3AL, RPS6KA5, RRM1, RRM2, RUMY2, RUMY3, RUNX3, SACK1D, SAPCD2, SCLT1, SCML2, SFMBT1, SGO1, SHCBP1, SIK1, SKA1, SKA3, SLC25A24, SPAG5, SPC25, SPMIP4, STIL, STMN1,
SYNE2, TCF19, TESMIN, TM4SF1, TMPO, TOP2A, TOPBP1, TPX2, TRIP13, TTC12, TTF2, TTK, TYMS, UBE2T, UCHL5, UHRF1, USP13, VRK1, WDR76, ZBTB18, ZNF114, ZNF266, ZNF367, ZWINT, ZYG11A

Down-regulated or lower (250):
FAM231D, VSTM4, NPTX1, HR, TMEM216, KIAA0513, SNX9, MINDY4, ADORA1, CELSR3, OXCT2P1, TPCN1, HOXD11, LOXL3, MMP17, FYCO1, SLC9A9, PRAF2, RPL32P29, SHFL, OSCAR, TRO, TLCD1, N4BP2L1, ZFHX4,
SHANK1, S1PR2, C22orf15, SLC27A3, CTF1, TMEM98, TMEM80, GSTT1, C1QTNF9B, KCND1, PARP3, RP11-1212A22.1, THBS3, PPL, MTND2P28, VASH1, MYH7B, MN1, BAALC, LINC03124, FN1, SCN9A, RNF212, EVC, SPG21,
ADAMTS5, EEF1A1P5, FBXW8, GALNT15, ADD2, DHRS1, RAB29, SGIP1, C1RL, CEBPD, MASP1, GLI3, NUTM2A, SLC35E2A, ACTL10, PCED1A, ING4, PLAAT4, C17orf107, LBH, CDK3, TTLL3, EEPD1, HSF4, GLUL,
TLE1, RIMS2, RABL2A, PLEKHA4, GJC2, SMAD3, NATD1, SEMA3D, FLT3LG, CH17-258A22.4, ACOX2, HOXC5, BNC2, BDKRB2, PCNX2, NINJ1, PROCR, STARD5, WNT2, CRABP2, ATP8B4, SLC1A3, SNTB1, ABCA6, STAT6,
RIPOR3, PCED1B, CLDN11, KIAA1671, GDF5, ABHD14B, MRNIP, TTC39C, ZNF469, IFITM2, MAN1C1, KCND2, PRRT1, PEX6, BPHL, MTHFR, SYT11, GASK1B, SVEP1, SCAMP5, RASSF2, PAX8, DGAT2, KCNJ2, TBC1D3B,
RP13-104F24.1, VDR, TBC1D8, LHPP, FAM117A, MTMR9LP, AMPD3, PLEKHA6, MCHR1, EFNB1, EFNA5, STAT2, CYP2E1, RP11-822E23.6, ASAP3, FABP3, LAMB2, RAB6B, C1orf54, ARHGEF5, SLC44A3, SNHG28, CFD, TCF7, CYGB,
APOL2, POLRMTP1, ADAP1, ANKRD13B, UNC13B, C3orf80, FAM43A, RP11-619A10.1, RP4-800G7.2, FOXO4, HOXD10, CA11, GRIP2, DNM1, TMEM150A, GFPT2, PLD1, DEPTOR, PLA2G4A, COL6A1, TBC1D3C, SIRPB1, ORAI3, VWCE, SLC2A9,
NFIX, HTRA1, APOL1, PIGZ, CES4A, SCRN2, APOL3, NDRG1, XPNPEP2, WIPI1, STEAP3, DISP2, RP13-104F24.3, ANGPTL2, EMX2, TSC22D1, BEST1, NTN1, ADM, FAIM2, PCBD1, GPR153, LYNX1, COL3A1, WASH2P,
AKR1C3, TSSC2, MAP3K12, SPACA6, TAPBPL, ZNF503, ADAM33, GALT, SECTM1, PNMA6B, ACKR4, CD248, DKK2, GABRB3, COL5A3, GSTK1, NPR1, LRRN4CL, MORN4, ADAMTS14, OAF, MYBPH, PRCD, LRRC32, CORO7-PAM16,
TMEM198B, SRGAP3, RP11-216M21.1, ARMH1, MAML3, EPSTI1, ARHGAP26, PPP1R3E, CDKN1A, GMPR2, SERPINF1, PLEKHG4, FBXO27, ACOT2, FRY, OXA1L, COL11A1, ABCA7, SLC35E2B, SUGCT, HOXD9, CPNE1, CD72, TBC1D2B, BIN1

Study: GSE110309
